Organism: Homo sapiens
Source: Enrichr library LINCS L1000 Chem Pert Consensus Sigs
Set type: genes differentially expressed after treatment with a drug or compound
Resource: https://maayanlab.cloud/sigcom-lincs/#/Download

Up-regulated or higher (249):
ABCC4, ACSL1, ACSL5, ACTA2, ACTB, ADAM19, ADH1B, AGPAT2, AGT, AHSG, AIM2, AK1, ALB, ALDH1A3, ALDH3A2, ALDH6A1, AMIGO2, AMOTL2, ANXA3, ANXA5, APOA1, APOC3, APOH, APPBP2, AREG,
ASCC3, ASL, ASRGL1, ATG3, ATMIN, ATP1A1, B3GNT2, BAG1, BAX, BCAM, BHMT2, BPIFA1, BST2, BTG3, C3, C4BPA, C7, CA12, CCL19, CCL21, CCNA1, CCND3, CCNG1, CD19, CD200,
CEACAM5, CETN3, CFI, CH25H, CHST2, CLDN1, CLDN10, CLDN3, CLNS1A, CLU, CNN3, CP, CRISPLD2, CRP, CRYAB, CYP1A1, CYP2E1, DCBLD2, DCPS, DEFB1, DHCR24, DLC1, DNASE1L3, DUSP6, EIF2S3,
EIF5A, ELOC, EMX2, EPS8L2, ESD, ETFB, FABP4, FABP5, FAM107A, FEZ1, FGG, FGL1, FIBP, FMO2, FOLR1, FOSB, FOXO1, FUT1, G0S2, GADD45A, GAMT, GCA, GGH, GMNN, GPD1L,
GPX3, GSDME, GSN, HIP1, HNMT, HP, HSPB8, HYAL1, ICAM3, ID1, IER3, IFI27, IFITM1, IFITM3, IFNGR1, IGF1, IGFBP2, IL1RAP, IRF8, KCTD12, KLK11, KRT17, KRT23, KYAT3, LAMC2,
LAPTM4B, LAPTM5, LEPR, LGALS3BP, LHFPL6, LOXL1, LPL, LXN, LY86, MECOM, MEST, MFAP2, MGLL, MMD, MMP10, MUC16, MXRA7, MYL12A, NACC2, NDUFV2, NES, NID1, NMD3, NNMT, NNT,
NTM, OLFML3, ORM1, OSBPL9, PALLD, PAM, PEA15, PEX6, PFKM, PHLDA2, PJA2, PLAT, PLEKHF2, POLR2K, POSTN, PPA1, PRKACA, PRKCD, PRNP, PROS1, PSTPIP2, PTGDS, RAP1A, RAP2A, RARRES2,
RBBP8, RBM3, RBP4, RDX, RIDA, RMDN1, RPIA, RPL26L1, RPS27L, RTN2, S100A2, SCGB2A1, SCNN1A, SEC14L1, SEH1L, SELENOP, SEMA3B, SERPINA1, SERPINA5, SERPINE1, SET, SFTPC, SFTPD, SGK1, SIGMAR1,
SLAMF7, SLC17A9, SLC25A32, SLC39A6, SLC39A8, SLC67A1, SLPI, SNCA, SNTB1, SOX17, SPIN1, SPON1, SPP1, SPRR3, SPRY2, SPTBN1, SSR3, STAP1, STK17A, STOM, STX11, SUCLG2, TACSTD2, TBC1D16, TDO2,
TGM2, TIMP1, TNC, TNFSF10, TNNC1, TNNT1, TRIM22, TRIP6, TSPAN12, TYMS, UCHL3, UFM1, USP14, VAMP8, VCAN, VWA8, WFDC2, WIPI1, WSB2, WT1, WWTR1, YES1, ZFP36L1, ZMAT3

Down-regulated or lower (241):
DSP, TSPAN7, CLCA1, PGK1, DDIT3, HNRNPA1, PCOLCE2, GPRC5A, PRR5, ALOX5, CCDC93, ADM, PLPP3, CRY1, GRAMD1B, MARF1, TACC2, FOXO3, SIDT1, LYZ, CXADR, PRAME, FABP7, ARHGAP25, ARNT2,
GGA2, VTCN1, S100A7, ANGPT2, PMM2, BRD4, SCN3A, PERP, SPECC1L, GSDMB, MYO5C, KCNN2, KIAA0753, ARHGAP32, ITPR1, MGST2, PROM1, CRYBG1, KRT20, MAN1C1, ARHGEF2, SI, ATP1B2, APOD, AQP3,
ZNF518A, REG3A, GCG, HERPUD1, SOCS6, FAM13A, BRD8, ETNK1, FOXF2, CLGN, REG1A, SLC7A11, HIP1R, ZNF395, FKBP4, PARP12, ZBTB24, GGA1, BUB3, UBQLN2, CABIN1, NRN1, FLNB, GREM1, PPOX,
SFMBT1, LIMCH1, CRIP1, PIK3IP1, TBC1D9, TENM1, DDX17, TCEAL9, PTPRK, RAD51AP1, PHKA1, COL1A1, MCM5, HMGCS1, HSPA6, CCL5, HIC2, COMT, SCAMP4, SEMA6A, MEIS2, PRG2, SP140L, CEMIP, CALML5,
FAT1, ADAM22, NRIP3, MAGI2, PLIN2, MT1F, SUSD5, QSOX1, SH3BGRL, RFNG, CKAP4, PTPRF, JUND, CAMP, PILRB, RAB36, MZT2A, PLAAT4, UPP1, DCT, PRR11, HILPDA, JOSD1, EIF1B, GSTT1,
RPL10, NDRG1, IKBKE, PTGS2, STC2, COL9A3, EMP3, KBTBD11, GRIA2, NPTX2, DSG1, TRMT2B, COL6A3, ALG13, NETO2, FCGBP, ZNF721, CTSK, BIRC3, HMOX1, EGLN3, CAPN6, FGF2, SLC4A4, ZNF84,
COL1A2, MYRIP, IPO13, CEBPG, MED15, GLOD4, GLA, NOTCH2NLA, ARMCX1, FGFR3, COXFA4L2, SLC26A3, DHRS2, CX3CL1, PLBD1, HOMER3, ATF5, XBP1, MAGEB2, KIF4A, GALNT12, OLFM4, ANKRD11, NELL2, ITM2C,
TRIB3, GAL, LTF, PBX1, DGCR8, ATF4, IL1R2, LRRC49, FOXD1, ANKMY2, NAP1L2, GPRASP1, ISG20, TBX3, NANOG, PPFIBP2, MPO, KRT15, VEGFA, PEX11A, TULP3, CENPE, IGF2BP3, CAMK2N1, BANP,
EYA1, CD9, ANKRD49, STEAP1, TMC5, CWH43, CNOT4, MT1G, CHN2, PAN2, LGR5, AR, HLA-DQA1, PTGES3, CENPU, KRABD4, CSGALNACT1, PDGFC, PACSIN2, DDIT4, OPHN1, FOXM1, CIAO3, CEACAM7, NOL3,
HSD17B2, BCR, DPEP2, NEMP1, AEBP1, TMEM45A, MINK1, PPP1R3C, ARL14, PIAS1, TMEM158, ENO2, SRPK2, CDK5RAP3, LONP1, MAPK1

Set: Almotriptan
